Organism: Homo sapiens
Source: Harmonizome dataset Carcinogenome Chemical Perturbation Carcinogenicity Signatures
Set type: small molecule perturbation
Association: gene-small molecule perturbation associations by differential expression of gene following small molecule perturbation
Measurement: gene expression by L1000 assay

Increased expression (25):
- ABCC5 (ATP binding cassette subfamily C member 5)
- C2CD2 (C2 calcium dependent domain containing 2)
- MAP7 (microtubule associated protein 7)
- NUDT9 (nudix hydrolase 9)
- TIAM1 (TIAM Rac1 associated GEF 1)
- CBR3 (carbonyl reductase 3)
- ST3GAL5 (ST3 beta-galactoside alpha-2,3-sialyltransferase 5)
- GSTZ1 (glutathione S-transferase zeta 1)
- MLLT11 (MLLT11 transcription factor 7 cofactor)
- CIAO3 (cytosolic iron-sulfur assembly component 3)
- ZBTB18 (zinc finger and BTB domain containing 18)
- CXCL2 (C-X-C motif chemokine ligand 2)
- BACE2 (beta-secretase 2)
- PRR15L (proline rich 15 like)
- INPP4B (inositol polyphosphate-4-phosphatase type II B)
- P4HTM (prolyl 4-hydroxylase, transmembrane)
- STIMATE (STIM activating enhancer)
- CYCS (cytochrome c, somatic)
- PKN1 (protein kinase N1)
- VGLL4 (vestigial like family member 4)
- SIRT3 (sirtuin 3)
- TREM1 (triggering receptor expressed on myeloid cells 1)
- DYNLT3 (dynein light chain Tctex-type 3)
- COPS7A (COP9 signalosome subunit 7A)
- CCNF (cyclin F)

Decreased expression (20):
- ADI1 (acireductone dioxygenase 1)
- ST6GALNAC2 (ST6 N-acetylgalactosaminide alpha-2,6-sialyltransferase 2)
- NT5DC2 (5'-nucleotidase domain containing 2)
- PEG10 (paternally expressed 10)
- CCNB2 (cyclin B2)
- SPAG4 (sperm associated antigen 4)
- DSG2 (desmoglein 2)
- MAPK13 (mitogen-activated protein kinase 13)
- PPP2R5E (protein phosphatase 2 regulatory subunit B'epsilon)
- PCCB (propionyl-CoA carboxylase subunit beta)
- TLCD3A (TLC domain containing 3A)
- TOR1A (torsin family 1 member A)
- EIF5 (eukaryotic translation initiation factor 5)
- GNAS (GNAS complex locus)
- ATP6V1D (ATPase H+ transporting V1 subunit D)
- LDHD (lactate dehydrogenase D)
- SNX11 (sorting nexin 11)
- CASP7 (caspase 7)
- LFNG (LFNG O-fucosylpeptide 3-beta-N-acetylglucosaminyltransferase)
- DNAJC15 (DnaJ heat shock protein family (Hsp40) member C15)

Gene list: CRCGN014_HEPG2_3H:J06
3-nitropropanoic acid 21.83 um perturbation at 3 h in HEPG2 (Carcinogenome)
